Gene set: viomycin-2979
Species: Homo sapiens
Database: Harmonizome dataset CMAP Signatures of Differentially Expressed Genes for Small Molecules
Set type: small molecule perturbation
Association: gene-small molecule associations by differential expression of gene following small molecule perturbation
Measurement: gene expression by microarray

Increased expression (98):
- CACNG4 (calcium voltage-gated channel auxiliary subunit gamma 4)
- U2AF2 (U2 small nuclear RNA auxiliary factor 2)
- SFI1 (SFI1 centrin binding protein)
- PADI2 (peptidyl arginine deiminase 2)
- RSPH14 (radial spoke head 14 homolog)
- SOCS2 (suppressor of cytokine signaling 2)
- ZFHX3 (zinc finger homeobox 3)
- PPT2 (palmitoyl-protein thioesterase 2)
- SRRT (serrate, RNA effector molecule)
- MAP3K1 (mitogen-activated protein kinase kinase kinase 1)
- LTB4R (leukotriene B4 receptor)
- SULT4A1 (sulfotransferase family 4A member 1)
- TCF7 (transcription factor 7)
- RUNX1 (RUNX family transcription factor 1)
- VPS13A (vacuolar protein sorting 13 homolog A)
- SLC44A1 (solute carrier family 44 member 1)
- KLHL22 (kelch like family member 22)
- SRR (serine racemase)
- CAT (catalase)
- BMP7 (bone morphogenetic protein 7)
- CBFA2T2 (CBFA2/RUNX1 partner transcriptional co-repressor 2)
- ING2 (inhibitor of growth family member 2)
- IZUMO4 (IZUMO family member 4)
- RAB6A (RAB6A, member RAS oncogene family)
- PAX2 (paired box 2)
- ABCB9 (ATP binding cassette subfamily B member 9)
- CDC25C (cell division cycle 25C)
- FBXL15 (F-box and leucine rich repeat protein 15)
- TFAP4 (transcription factor AP-4)
- CCSER2 (coiled-coil serine rich protein 2)
- RPS6KA4 (ribosomal protein S6 kinase A4)
- BTN3A1 (butyrophilin subfamily 3 member A1)
- ARID4B (AT-rich interaction domain 4B)
- POU5F1B (POU class 5 homeobox 1B)
- EHD1 (EH domain containing 1)
- SIRT3 (sirtuin 3)
- SPAM1 (sperm adhesion molecule 1)
- TRIM16 (tripartite motif containing 16)
- DENND2B (DENN domain containing 2B)
- ESRRA (estrogen related receptor alpha)
- TRPV6 (transient receptor potential cation channel subfamily V member 6)
- CCDC106 (coiled-coil domain containing 106)
- IL1RAPL2 (interleukin 1 receptor accessory protein like 2)
- MAGED2 (MAGE family member D2)
- NR2F2 (nuclear receptor subfamily 2 group F member 2)
- FBXL18 (F-box and leucine rich repeat protein 18)
- FAABTP (fatty acid amide binding transmembrane protein)
- APOBEC3C (apolipoprotein B mRNA editing enzyme catalytic subunit 3C)
- TK2 (thymidine kinase 2)
- ELK4 (ETS transcription factor ELK4)
- NPPA (natriuretic peptide A)
- CCDC85C (coiled-coil domain containing 85C)
- ZNF444 (zinc finger protein 444)
- THBS3 (thrombospondin 3)
- HSPG2 (heparan sulfate proteoglycan 2)
- DDR1-DT (DDR1 divergent transcript)
- VPS33A (VPS33A core subunit of CORVET and HOPS complexes)
- ZFPL1 (zinc finger protein like 1)
- NPRL3 (NPR3 like, GATOR1 complex subunit)
- PDE4DIP (phosphodiesterase 4D interacting protein)
- OTULINL (OTU deubiquitinase with linear linkage specificity like)
- TM9SF4 (transmembrane 9 superfamily member 4)
- TESMIN (testis expressed metallothionein like protein)
- ABLIM1 (actin binding LIM protein 1)
- FGF23 (fibroblast growth factor 23)
- UBR4 (ubiquitin protein ligase E3 component n-recognin 4)
- UBOX5 (U-box domain containing 5)
- PDLIM2 (PDZ and LIM domain 2)
- FAM86C1P (family with sequence similarity 86 member C1, pseudogene)
- ATG10 (autophagy related 10)
- SHB (SH2 domain containing adaptor protein B)
- KIF3C (kinesin family member 3C)
- LMNA (lamin A/C)
- ZFX (zinc finger protein X-linked)
- ANKRD26 (ankyrin repeat domain 26)
- LARP4B (La ribonucleoprotein 4B)
- SYN3 (synapsin III)
- PLAAT2 (phospholipase A and acyltransferase 2)
- NLRP3 (NLR family pyrin domain containing 3)
- TNFRSF13B (TNF receptor superfamily member 13B)
- ULK2 (unc-51 like autophagy activating kinase 2)
- DCAF15 (DDB1 and CUL4 associated factor 15)
- ADA2 (adenosine deaminase 2)
- CNPY4 (canopy FGF signaling regulator 4)
- GAB1 (GRB2 associated binding protein 1)
- APOC1 (apolipoprotein C1)
- ATOSB (atos homolog B)
- PEX10 (peroxisomal biogenesis factor 10)
- RTEL1 (regulator of telomere elongation helicase 1)
- RBFOX2 (RNA binding fox-1 homolog 2)
- COL7A1 (collagen type VII alpha 1 chain)
- ZNF428 (zinc finger protein 428)
- LY6G5C (lymphocyte antigen 6 family member G5C)
- SSPN (sarcospan)
- VPS13B (vacuolar protein sorting 13 homolog B)
- SPTLC3 (serine palmitoyltransferase long chain base subunit 3)
- CACNB2 (calcium voltage-gated channel auxiliary subunit beta 2)
- COMMD4 (COMM domain containing 4)

Decreased expression (99):
- COL9A2 (collagen type IX alpha 2 chain)
- LPAR6 (lysophosphatidic acid receptor 6)
- PALS1 (protein associated with LIN7 1, MAGUK p55 family member)
- RPL23AP7 (ribosomal protein L23a pseudogene 7)
- DOLK (dolichol kinase)
- ZDHHC24 (zDHHC palmitoyltransferase 24)
- CCDC71 (coiled-coil domain containing 71)
- ZNF816 (zinc finger protein 816)
- IPPK (inositol-pentakisphosphate 2-kinase)
- SCAI (suppressor of cancer cell invasion)
- TUBA3D (tubulin alpha 3d)
- PIPOX (pipecolic acid and sarcosine oxidase)
- GTF2IRD1 (GTF2I repeat domain containing 1)
- KLK5 (kallikrein related peptidase 5)
- LAIR2 (leukocyte associated immunoglobulin like receptor 2)
- TIMM50 (translocase of inner mitochondrial membrane 50)
- RUSC2 (RUN and SH3 domain containing 2)
- GEMIN8 (gem nuclear organelle associated protein 8)
- NAB2 (NGFI-A binding protein 2)
- SNX15 (sorting nexin 15)
- HERC3 (HECT and RLD domain containing E3 ubiquitin protein ligase 3)
- G6PD (glucose-6-phosphate dehydrogenase)
- IL24 (interleukin 24)
- ZC3H12A (zinc finger CCCH-type containing 12A)
- ZNF862 (zinc finger protein 862)
- MED9 (mediator complex subunit 9)
- ABCB4 (ATP binding cassette subfamily B member 4)
- LIMD2 (LIM domain containing 2)
- ZNF76 (zinc finger protein 76)
- ACOX2 (acyl-CoA oxidase 2)
- SCRN3 (secernin 3)
- SP1 (Sp1 transcription factor)
- AOPEP (aminopeptidase O (putative))
- MXD3 (MAX dimerization protein 3)
- SCAMP4 (secretory carrier membrane protein 4)
- GNG7 (G protein subunit gamma 7)
- H2AC8 (H2A clustered histone 8)
- A1CF (APOBEC1 complementation factor)
- RNF122 (ring finger protein 122)
- A2M (alpha-2-macroglobulin)
- SPR (sepiapterin reductase)
- TNFSF14 (TNF superfamily member 14)
- ARFGAP1 (ARF GTPase activating protein 1)
- TMEM53 (transmembrane protein 53)
- CEP97 (centrosomal protein 97)
- CLGN (calmegin)
- TNFSF13 (TNF superfamily member 13)
- GPR85 (G protein-coupled receptor 85)
- ST7L (suppression of tumorigenicity 7 like)
- SLC3A1 (solute carrier family 3 member 1)
- ZNF37BP (zinc finger protein 37B, pseudogene)
- PHKG2 (phosphorylase kinase catalytic subunit gamma 2)
- PPP1R3C (protein phosphatase 1 regulatory subunit 3C)
- IFNA14 (interferon alpha 14)
- H1-4 (H1.4 linker histone, cluster member)
- THEM6 (thioesterase superfamily member 6)
- BTBD2 (BTB domain containing 2)
- ZNF345 (zinc finger protein 345)
- IRS1 (insulin receptor substrate 1)
- TTLL1 (TTL family tubulin polyglutamylase complex subunit L1)
- STAG3L4 (STAG3 cohesin complex component like 4 (pseudogene))
- SLC68A1 (solute carrier family 68 member 1)
- KLRG1 (killer cell lectin like receptor G1)
- STARD13 (StAR related lipid transfer domain containing 13)
- STX11 (syntaxin 11)
- LOC157562
- ATP6V0E2 (ATPase H+ transporting V0 subunit e2)
- POMZP3 (POM121 and ZP3 fusion)
- PKD2 (polycystin 2, transient receptor potential cation channel)
- DNAJA4 (DnaJ heat shock protein family (Hsp40) member A4)
- RPL23AP32 (ribosomal protein L23a pseudogene 32)
- BNC2 (basonuclin zinc finger protein 2)
- MKS1 (MKS transition zone complex subunit 1)
- ZDHHC14 (zDHHC palmitoyltransferase 14)
- SKI (SKI proto-oncogene)
- TNFSF9 (TNF superfamily member 9)
- CRELD1 (CRELD disulfide isomerase 1)
- GPR19 (G protein-coupled receptor 19)
- MAPKBP1 (mitogen-activated protein kinase binding protein 1)
- PLCB3 (phospholipase C beta 3)
- KIAA0319L (KIAA0319 like)
- STEEP1 (STING1 ER exit protein 1)
- PDLIM1 (PDZ and LIM domain 1)
- H2AC11 (H2A clustered histone 11)
- EMILIN2 (elastin microfibril interfacer 2)
- GEM (GTP binding protein overexpressed in skeletal muscle)
- CDKN1A (cyclin dependent kinase inhibitor 1A)
- LZTS3 (leucine zipper tumor suppressor family member 3)
- PLEKHA5 (pleckstrin homology domain containing A5)
- GDPD3 (glycerophosphodiester phosphodiesterase domain containing 3)
- DEFB1 (defensin beta 1)
- IRF7 (interferon regulatory factor 7)
- ACADS (acyl-CoA dehydrogenase short chain)
- HP (haptoglobin)
- PROCR (protein C receptor)
- SLC8B1 (solute carrier family 8 member B1)
- FOXC1 (forkhead box C1)
- ZNF354A (zinc finger protein 354A)
- PTDSS2 (phosphatidylserine synthase 2)
